Gene list: Felbinac
Species: Homo sapiens
Database: Enrichr library LINCS L1000 Chem Pert Consensus Sigs
Set type: genes differentially expressed after treatment with a drug or compound
Resource: https://maayanlab.cloud/sigcom-lincs/#/Download

Up-regulated or higher (248):
ACAT2, ACSL1, ADCY9, ADIPOR2, AEBP1, AHNAK2, AKR1C3, ALDH18A1, ALDH8A1, ANGPTL4, ANKRD11, ANP32E, APOD, AQP1, ARG2, ARHGAP29, ARID4B, ARL5A, ASPN, ATXN7, AUTS2, BICC1, BICD2, BLNK, BMP4,
C3, CA12, CA3, CASP2, CCDC86, CCNB2, CD163, CD38, CDA, CDC20, CEP55, CFD, CHD9, CHST12, CNDP2, COL15A1, COL1A1, COL3A1, COL4A1, CP, CPVL, CREB3L2, CSRP2, CTSV, CXCL12,
CXCL14, CYCS, DEGS1, DKK1, DLC1, DNMBP, DPP4, DST, EDNRA, EFEMP1, EIF1AX, EIF4G1, ENPEP, ESR1, FBLN5, FBN2, FBXL12, FBXO11, FILIP1L, FKBP14, FMO1, FOXF1, FUT1, GEM, GLUL,
GNA15, GNPAT, GPX3, GRK5, GTSE1, HACD3, HERC1, HMG20B, HMGN3, HNRNPAB, HOMER2, HOXA11, HOXB6, HOXC10, HOXC6, HSPA4L, HSPB8, IFI44L, IFI6, IFIT1, IGF1, IGF2BP3, IGFBP4, IGFBP5, IGSF3,
IL6ST, IMP4, IMPA2, IRAK1, IRS1, ISOC1, KANK2, KIF5B, KLK10, KLK11, LAMA3, LONP2, LPP, LRIG1, LSM5, LUM, MACF1, MAF, MAN1A1, MAOB, MAP7, MATN2, MFAP5, MGLL, MGP,
MKI67, MOGS, MPPED2, MSX1, MTUS1, MX1, MXRA5, MYOF, NAA15, NBPF10, NEK9, NID1, NME3, NOLC1, NOP2, NOTCH2, NOTCH2NLA, NPRL2, NR2F1, NR2F2, NR3C1, NRIP1, NT5E, NUSAP1, NVL,
OPN3, OSR2, PAFAH1B1, PALLD, PAM, PARP2, PBX1, PCLAF, PDGFD, PDZK1, PERP, PFDN2, PHACTR2, PHF10, PIAS3, PIK3C2B, PLAAT3, PLAT, PLEKHA1, PLXNC1, PNN, POSTN, PPIC, PPP2R5E, PRC1,
PRDX2, PROCR, PSMD2, PTHLH, RABEP2, RBM15, RBM34, REEP1, RELB, RETREG1, REV3L, RFTN1, RGS5, RND3, RNF128, RPL10, RRBP1, RRM2, RUFY1, SACM1L, SALL1, SCD5, SELENOP, SERPINA5, SFRP1,
SFRP4, SHCBP1, SLC19A2, SLC24A3, SLC2A1, SLC30A1, SLC35D1, SMARCA1, SMARCC2, SMC1A, SOBP, SOCS1, SOCS2, SPARCL1, SPOCK1, STC1, STON1, STUB1, SYNCRIP, TACC2, TAGLN, TARBP1, TAX1BP1, TBL1X, THAP11,
TIMM9, TLR4, TM9SF3, TMCC1, TMEM176B, TMT1A, TMX4, TNS1, TRIM14, TUBG1, TXNIP, TYMS, UCP2, UPF3A, UTRN, VNN1, YME1L1, ZBED2, ZC3HAV1, ZEB1, ZHX2, ZNF586, ZWINT

Down-regulated or lower (245):
ABCC4, ACP5, ADIRF, AHR, AK4, AKR7A3, ALDH1A3, ALDH3A1, ALDOA, ALOX5, APLP2, APOBEC3B, APOBEC3G, APOC1, ARHGAP26, ARRB2, ATF3, ATP2B1, ATP6V0D1, ATP6V1B2, BAALC, BACE2, BAMBI, BBC3, BCL2A1,
BEX3, BEX4, BPHL, C5AR1, CA4, CALB1, CCK, CCL4, CCL5, CCN5, CCNB1, CCNG1, CD200, CD300A, CD3D, CD3E, CD40, CD52, CD59, CD83, CD8A, CDKN1A, CHI3L1, CHMP5, CLCA1,
CLDN10, CLDN4, CLEC11A, CLEC5A, COCH, COX7A2L, CRABP1, CRIP1, CRIP2, CST7, CSTA, CSTB, CXCL1, CXCL2, CXCL3, CXCL8, CYP1A1, CYP4B1, DCK, DDIT4, DLK1, DNMT3A, DNTT, DSG2, DUSP2,
EAPP, EGR1, EGR3, EIF1AY, EIF3F, ELF3, EPHB2, EVI2A, FAM171A1, FAR2, FCGBP, FGGY, FLNA, FOSB, FSCN1, FST, FXYD3, GADD45A, GALNT7, GATA3, GCA, GGH, GNAI1, GOLM1, GPNMB,
GPR137B, GPSM3, GPX1, GRB7, GSTO1, GSTZ1, GYPC, HES1, HMGA1, HMGCS2, HS3ST1, HSPA8, ID1, ID3, ID4, IDO1, IER2, IFI30, IFITM1, IFITM2, IFITM3, IFT20, IL13RA2, IL2RG, IL7R,
INA, INHBA, IRS2, JCHAIN, JPT1, JUNB, KDM5D, KLF10, KLF2, KLF6, KRT17, KRT19, KRT5, KRT7, KRT8, KRT81, L1TD1, LAMP3, LBH, LCK, LCN2, LCP1, LRRC15, LSP1, LST1,
LTF, LY6D, LYN, MAFF, MAGEA3, MAGEA6, MARCKSL1, MDK, METRN, MGAM, MLF1, MLPH, MMP12, MMP9, MUC5AC, NBL1, NEBL, NLRP2, NR4A1, OAZ1, PADI2, PDCD10, PDE4B, PI3, PKIG,
PKM, PLGRKT, PPP1R15A, PRKCH, PRR7, PSAP, PSIP1, PSMB3, PTPRD, RAB13, RAB27A, RARRES2, RBM3, RCN1, RELN, RGL1, RGS1, RHOB, RHOC, RHOF, RIPK4, RPL36, RRAGD, RRS1, S100A2,
S100A7, SCG5, SELENOW, SELL, SERPINA3, SET, SFN, SH3GLB2, SIGIRR, SIK1, SLC16A5, SLC1A1, SLC5A6, SNAP25, SPINK1, SPP1, SRC, SRGN, SST, ST3GAL6, STEAP1, STK38L, SYBU, TARP, TCEAL2,
TCEAL4, TCEAL9, TF, TGIF1, TM4SF1, TNF, TNFAIP2, TOX, TPM4, TRIB2, TXNDC9, TYRP1, USF2, VAT1, VDAC1, WFDC2, WSB2, ZG16, ZNF140, ZNF274
